Organism: Homo sapiens
Source: Harmonizome dataset CMAP Signatures of Differentially Expressed Genes for Small Molecules
Set type: small molecule perturbation
Association: gene-small molecule associations by differential expression of gene following small molecule perturbation
Measurement: gene expression by microarray

Increased expression (99):
- CBARP (CACN subunit beta associated regulatory protein)
- NME5 (NME/NM23 family member 5)
- ARR3 (arrestin 3)
- KHDRBS1 (KH RNA binding domain containing, signal transduction associated 1)
- HLA-DOA (major histocompatibility complex, class II, DO alpha)
- FXYD2 (FXYD domain containing ion transport regulator 2)
- GSTT2 (glutathione S-transferase theta 2 (gene/pseudogene))
- CALML3 (calmodulin like 3)
- SLC22A7 (solute carrier family 22 member 7)
- SHOX2 (SHOX homeobox 2)
- TULP2 (TUB like protein 2)
- GRM2 (glutamate metabotropic receptor 2)
- CAMK4 (calcium/calmodulin dependent protein kinase IV)
- GAP43 (growth associated protein 43)
- RIMS3 (regulating synaptic membrane exocytosis 3)
- CACNB1 (calcium voltage-gated channel auxiliary subunit beta 1)
- SPHK2 (sphingosine kinase 2)
- RFX2 (regulatory factor X2)
- MRC2 (mannose receptor C-type 2)
- CDK13 (cyclin dependent kinase 13)
- PBX1 (PBX homeobox 1)
- MYO7B (myosin VIIB)
- DNAAF1 (dynein axonemal assembly factor 1)
- GGT1 (gamma-glutamyltransferase 1)
- CDX1 (caudal type homeobox 1)
- HAAO (3-hydroxyanthranilate 3,4-dioxygenase)
- HAS1 (hyaluronan synthase 1)
- SLC24A1 (solute carrier family 24 member 1)
- CES1 (carboxylesterase 1)
- SLC11A1 (solute carrier family 11 member 1)
- TBX1 (T-box transcription factor 1)
- FGF3 (fibroblast growth factor 3)
- MAP3K10 (mitogen-activated protein kinase kinase kinase 10)
- RUNX1 (RUNX family transcription factor 1)
- FGB (fibrinogen beta chain)
- PTCH2 (patched 2)
- SYT2 (synaptotagmin 2)
- NOTCH4 (notch receptor 4)
- EMC3 (ER membrane protein complex subunit 3)
- LIMK1 (LIM domain kinase 1)
- PTGIS (prostaglandin I2 synthase)
- SYT11 (synaptotagmin 11)
- EDA (ectodysplasin A)
- NPY2R (neuropeptide Y receptor Y2)
- LAIR2 (leukocyte associated immunoglobulin like receptor 2)
- SERHL2 (serine hydrolase like 2)
- NPIPB15 (nuclear pore complex interacting protein family member B15)
- TBC1D30 (TBC1 domain family member 30)
- N4BP1 (NEDD4 binding protein 1)
- PMFBP1 (polyamine modulated factor 1 binding protein 1)
- VAX2 (ventral anterior homeobox 2)
- SOCS7 (suppressor of cytokine signaling 7)
- TPM3 (tropomyosin 3)
- IFIT3 (interferon induced protein with tetratricopeptide repeats 3)
- TRIL (TLR4 interactor with leucine rich repeats)
- EGR1 (early growth response 1)
- MIR9-1HG (MIR9-1 host gene)
- ATP10A (ATPase phospholipid transporting 10A (putative))
- SSX3 (SSX family member 3)
- ADAMTS5 (ADAM metallopeptidase with thrombospondin type 1 motif 5)
- NKAIN1 (sodium/potassium transporting ATPase interacting 1)
- NELL2 (neural EGFL like 2)
- CHRNA1 (cholinergic receptor nicotinic alpha 1 subunit)
- CKMT2 (creatine kinase, mitochondrial 2)
- PYY (peptide YY)
- RAPGEF5 (Rap guanine nucleotide exchange factor 5)
- IZUMO4 (IZUMO family member 4)
- PRIM2 (DNA primase subunit 2)
- ZNF391 (zinc finger protein 391)
- SCD (stearoyl-CoA desaturase)
- PDPN (podoplanin)
- AHNAK (AHNAK nucleoprotein)
- CREBZF (CREB/ATF bZIP transcription factor)
- HLCS (holocarboxylase synthetase)
- DGCR5 (DiGeorge syndrome critical region gene 5)
- IL22RA1 (interleukin 22 receptor subunit alpha 1)
- RAVER2 (ribonucleoprotein, PTB binding 2)
- SLAMF7 (SLAM family member 7)
- ESR1 (estrogen receptor 1)
- DNMT3A (DNA methyltransferase 3 alpha)
- ABCC9 (ATP binding cassette subfamily C member 9)
- KLHL18 (kelch like family member 18)
- JPT2 (Jupiter microtubule associated homolog 2)
- PDCD2 (programmed cell death 2)
- LMTK1 (lemur tail kinase 1)
- PTPRN2 (protein tyrosine phosphatase receptor type N2)
- HP (haptoglobin)
- OLFM1 (olfactomedin 1)
- AMELY (amelogenin Y-linked)
- TRIM3 (tripartite motif containing 3)
- SEMA7A (semaphorin 7A (JohnMiltonHagen blood group))
- FGFR4 (fibroblast growth factor receptor 4)
- HLA-DRB1 (major histocompatibility complex, class II, DR beta 1)
- SNX13 (sorting nexin 13)
- ATAT1 (alpha tubulin acetyltransferase 1)
- HTR4 (5-hydroxytryptamine receptor 4)
- CDC14B (cell division cycle 14B)
- DAPK2 (death associated protein kinase 2)
- ADD2 (adducin 2)

Decreased expression (98):
- ABCC2 (ATP binding cassette subfamily C member 2)
- ABL2 (ABL proto-oncogene 2, non-receptor tyrosine kinase)
- ADTRP (androgen dependent TFPI regulating protein)
- AIRE (autoimmune regulator)
- ALPK3 (alpha kinase 3)
- AMT (aminomethyltransferase)
- ANKRD2 (ankyrin repeat domain 2)
- ARHGEF26 (Rho guanine nucleotide exchange factor 26)
- ARID3B (AT-rich interaction domain 3B)
- ARMCX2 (armadillo repeat containing X-linked 2)
- AURKC (aurora kinase C)
- BCL11B (BCL11 transcription factor B)
- CA9 (carbonic anhydrase 9)
- CBX4 (chromobox 4)
- CCDC121 (coiled-coil domain containing 121)
- CD80 (CD80 molecule)
- CDHR2 (cadherin related family member 2)
- CDK20 (cyclin dependent kinase 20)
- CLCN6 (Cl-/H+ antiporter 6)
- CLEC2B (C-type lectin domain family 2 member B)
- CNIH3 (cornichon family AMPA receptor auxiliary protein 3)
- CNTN1 (contactin 1)
- COLGALT2 (collagen beta(1-O)galactosyltransferase 2)
- CPB1 (carboxypeptidase B1)
- CYBRD1 (cytochrome b reductase 1)
- DBNDD1 (dysbindin domain containing 1)
- DDN (dendrin)
- DEPTOR (DEP domain containing MTOR interacting protein)
- DHRS9 (dehydrogenase/reductase 9)
- DIO3 (iodothyronine deiodinase 3)
- DNAAF11 (dynein axonemal assembly factor 11)
- DNAJA4 (DnaJ heat shock protein family (Hsp40) member A4)
- DSCAM (DS cell adhesion molecule)
- ENO3 (enolase 3)
- ENTPD7 (ectonucleoside triphosphate diphosphohydrolase 7)
- ERN2 (endoplasmic reticulum to nucleus signaling 2)
- ETV6 (ETS variant transcription factor 6)
- FLJ22184
- GJA8 (gap junction protein alpha 8)
- GK3 (glycerol kinase 3)
- GLS2 (glutaminase 2)
- GNAT2 (G protein subunit alpha transducin 2)
- H2AJ (H2A.J histone)
- HSD17B8 (hydroxysteroid 17-beta dehydrogenase 8)
- HSPA1L (heat shock protein family A (Hsp70) member 1 like)
- IFI35 (interferon induced protein 35)
- IFNA17 (interferon alpha 17)
- INF2 (inverted formin 2)
- IQCC (IQ motif containing C)
- ITIH2 (inter-alpha-trypsin inhibitor heavy chain 2)
- KCNMB3 (potassium calcium-activated channel subfamily M regulatory beta subunit 3)
- KCNQ3 (potassium voltage-gated channel subfamily Q member 3)
- KDM8 (lysine demethylase 8 (putative))
- LAX1 (lymphocyte transmembrane adaptor 1)
- LIME1 (Lck interacting transmembrane adaptor 1)
- MAP3K7CL (MAP3K7 C-terminal like)
- MEIS3P1 (Meis homeobox 3 pseudogene 1)
- MFGE8 (milk fat globule EGF and factor V/VIII domain containing)
- MRNIP (MRN complex interacting protein)
- MT1M (metallothionein 1M)
- NAALAD2 (N-acetylated alpha-linked acidic dipeptidase 2)
- NCALD (neurocalcin delta)
- NIPAL2 (NIPA like domain containing 2)
- NKX3-2 (NK3 homeobox 2)
- NPFFR1 (neuropeptide FF receptor 1)
- OR1D2 (olfactory receptor family 1 subfamily D member 2)
- OSMR (oncostatin M receptor)
- PADI1 (peptidyl arginine deiminase 1)
- PAQR5 (progestin and adipoQ receptor family member 5)
- PDE12 (phosphodiesterase 12)
- PGP (phosphoglycolate phosphatase)
- PLEKHF1 (pleckstrin homology and FYVE domain containing 1)
- PMCHL1 (pro-melanin concentrating hormone like 1 (pseudogene))
- PRKAR2B (protein kinase cAMP-dependent type II regulatory subunit beta)
- PTK6 (protein tyrosine kinase 6)
- RABL6 (RAB, member RAS oncogene family like 6)
- REM1 (RRAD and GEM like GTPase 1)
- RFPL3S (RFPL3 antisense)
- RNF39 (ring finger protein 39)
- SETD1A (SET domain containing 1A, histone lysine methyltransferase)
- SLC16A6 (solute carrier family 16 member 6)
- SLC46A3 (solute carrier family 46 member 3)
- SPTBN2 (spectrin beta, non-erythrocytic 2)
- SPTLC3 (serine palmitoyltransferase long chain base subunit 3)
- STAB2 (stabilin 2)
- TAGLN3 (transgelin 3)
- TBKBP1 (TBK1 binding protein 1)
- TESPA1 (thymocyte expressed, positive selection associated 1)
- THBS3 (thrombospondin 3)
- TINAGL1 (tubulointerstitial nephritis antigen like 1)
- TMEM212 (transmembrane protein 212)
- TRIM25 (tripartite motif containing 25)
- TSPAN8 (tetraspanin 8)
- TUBA3C (tubulin alpha 3c)
- WDR33 (WD repeat domain 33)
- ZNF205 (zinc finger protein 205)
- ZNF227 (zinc finger protein 227)
- ZNF671 (zinc finger protein 671)

Gene list: cefamandole-3696
